UBE2A
Homo sapiens, CM4AI KOLF21J CRISPRi Gene Perturbation Atlas, Harmonizome

Up-regulated genes (280):
ABCG5, ACAN, ACSBG2, ACTG1, ACTL6B, ADAD2, ADAM32, ADCY2, ADCY4, ADIRF, ALX3, AMDHD1, ANO4, APBB1IP, APOL6, ARMH3, ART4, AVP, BGN, BRDT, BSND, BTBD16, C16orf86, C17orf114, C1orf185,
C3, C3orf22, C6orf118, C6orf15, CALCA, CCDC107, CCK, CCN3, CCN5, CD226, CDH17, CDH5, CDKN2A, CEP85L, CFAP126, CFAP206, CHD3, CHRNB3, CKM, CLDN14, CLDN16, CLRN1, CMKLR1, CNDP1, COL20A1,
COQ3, CPA3, CPED1, CRHBP, CRYBA1, CSGALNACT1, CXCR5, CYP2E1, DAPL1, DCTPP1, DDX19B, DEFB131B, DEPTOR, DHH, DNAH8, DNLZ, DNMT3L, DPF3, EIF4E1B, ELL3, ENTHD1, EPHA10, EPOP, ETV7, EVPL,
FAM43B, FARP2, FAXDC2, FBXO40, FCER1G, FNDC11, FOLR1, FOLR2, FOXJ1, FPR2, FYB1, GATA2, GBX1, GBX2, GCHFR, GDF9, GIMAP2, GIPC3, GJA10, GLMN, GLT1D1, GLYATL3, GNAZ, GNMT, GOLGA8T,
GORAB, GPR142, GPR55, GPR61, GPR62, GRAMD2A, GREP1, GRPR, GSC, GYPE, H3C11, H4C14, HBA2, HCLS1, HECTD1, HGF, HLA-G, HLF, HRH1, IKZF3, IL1RAPL2, IL22RA1, IL33, INHBC, INSL6,
INSM1, INSYN1, JADE1, JAML, KCNJ4, KCNK18, KLHL35, KLK7, LAMA4, LILRB3, LINC02798, LMX1A, LOC107986837, LRRC55, LSM8, LTF, LYPD1, LYPD5, LYZL4, MAB21L3, MAST2, MBD6, MDFIC2, MEIS2, MGAT1,
MLIP, MOS, MPZ, MROH6, MS4A12, MSANTD1, MUC16, MUC20, MUC7, MYO1H, NBPF8, NEK4, NIM1K, NOX3, NPB, NPIPB15, NTNG2, NUTM2B, NXPE3, OLFM4, OR2F1, OR5H2, OTOF, OTUD6A, P2RX3,
PABPC1, PADI3, PASD1, PAX2, PCDHA3, PCDHB13, PCDHGA1, PCDHGC3, PGR, PHACTR3, PHYHIPL, PITX3, PLCB3, PLVAP, PNMA8B, PNPLA8, PRB3, PRELID1, PRKG2, PRR29, PTGDS, PTX3, PVRIG, RAD51C, RAMP3,
RCAN1, RD3, REC114, RGS13, RHOG, RHOXF1, RIN3, RNF113B, RPA4, RUFY4, S100A2, SELE, SEPTIN5, SETX, SEZ6L, SF3B2, SGCG, SGO2, SGPP2, SIM2, SKIDA1, SLC10A4, SLC11A1, SLC22A16, SLC22A25,
SLC22A7, SLC2A2, SLC2A5, SMPD3, SNTA1, SP5, SPAAR, SPAG8, SPATA31C2, SPINK1, SPMIP3, SPRR2A, STEAP4, STRIT1, SYNPO, SYT12, TAF7L, TAPBPL, TARS2, TAS2R50, TBX20, TECRL, TERB1, TEX26, TEX29,
TH, THSD8, TIGIT, TLCD2, TLR5, TMEM176B, TMEM208, TMEM229A, TMPRSS3, TNFRSF6B, TPD52L2, TRIM69, TSHR, TTC36, TUBA3D, UPK3B, UTS2R, VASH2, WNK4, ZFP2, ZNF416, ZNF492, ZNF524, ZNF575, ZNF592,
ZNF624, ZNF730, ZNF773, ZNF793, ZNF80
